Gene set: SUCLG2
Species: Homo sapiens
Database: Enrichr library LINCS L1000 CRISPR KO Consensus Sigs
Set type: genes differentially expressed after knockdown, knockout, mutation or overexpression of the named gene
Resource: https://maayanlab.cloud/sigcom-lincs/#/Download

Up-regulated or higher (246):
ABCA2, ABCD3, ABHD17A, ABHD4, ABHD6, ACOT9, ACTN4, ADAM8, ADAT1, ADIRF, AGPAT5, AGRN, AGTPBP1, AHSG, AKAP7, AKR7A2, ANK3, APBA2, APOA2, ARHGAP29, ARHGEF40, ASCL1, ASGR1, BASP1, BCAS1,
BEX1, BEX3, BGN, BRD2, BRD4, BRINP1, BTBD1, C4BPB, CACNA2D2, CADM1, CAMKK2, CCDC85B, CCP110, CD302, CDC7, CDKN2C, CEBPA, CES1, CHI3L1, CHST12, CKB, CLCN4, CLDN3, CLDN4, CLEC11A,
CLGN, CLU, CNOT7, CNPY3, COL18A1, COL9A2, COMP, COPS7A, CPS1, CRISP3, CRISPLD2, CRYM, CST3, CTSW, CXADR, CXCL14, CYP4B1, DDAH1, DEFA4, DGKZ, DIPK1A, DLC1, DLK1, DNAJC12, DNAJC6,
DPYSL2, DUSP10, DVL1, EFHD1, ELN, ENO3, ENPP1, ENPP4, EREG, ESR1, EVI5, FAM216A, FBLN5, FBXO2, FCER1A, FCN1, FGFR2, FGFR3, FGL1, FPR1, FTSJ1, GALC, GALNT1, GAMT, GCA,
GLDC, GOLGA7, GPM6B, GPSM2, GSTM3, HAMP, HGF, HMGB1, HMGN5, HOPX, HPCAL1, HS2ST1, ID1, IMPACT, ITM2A, KAZN, KHSRP, KRAS, KRR1, KRT7, LGALS1, LIMCH1, LIN7A, LOXL1, LPCAT1,
LTBP4, LY75, MAGEA12, MAGEA3, MAGEA6, MAP7, MAPKAPK5, MARCKSL1, MBP, MCUR1, MED14, METRN, MFAP3L, MIOS, MLC1, MPHOSPH9, MSLN, MT1M, MYBL1, MYLIP, MYO6, NAA15, NAP1L3, NEBL, NFATC3,
NFIB, NFKBIE, NINJ2, NKX2-1, NNMT, NPDC1, NPTXR, NR1D2, NSDHL, NUAK1, NXPE3, NXT2, OLFM1, OLFM4, PADI2, PCSK1N, PDLIM2, PDZD8, PFN1, PFN2, PID1, PIK3R1, PIR, PKM, PLBD1,
PLLP, PNMA2, PNMA8A, POLR2E, POLR2L, PPIF, PPM1B, PPM1H, PPP2R5E, PRKACB, PRKCZ, PROM1, PRR5L, PRSS21, PTP4A2, PTX3, PVALB, QPCT, RAB31, RAB33A, RAD51AP1, RAMP1, RAP2A, RBM3, RP2,
RPA3, S100A12, S100P, SAXO6, SCAND1, SCML1, SF3A2, SGPP1, SKAP2, SKP2, SLC27A2, SLC37A4, SLC38A1, SLC39A8, SLC6A1, SLC75A1, SLCO3A1, SPAG16, SPINK2, STAG2, STAT3, SUB1, SYNJ2, SYT1, TCEAL9,
TFAM, TICAM1, TIMM17B, TMT1A, TNFAIP6, TSPAN4, TTLL7, TUBA4A, TXNDC9, TYRP1, VAMP1, VPS35, XYLT1, YEATS4, YTHDF1, ZBTB16, ZBTB18, ZDHHC11, ZNF12, ZNF329, ZNF91

Down-regulated or lower (247):
UTRN SPTBN1 RBM5 FIS1 PTP4A3 LRP10 LOX ATP2B4 PSD4 MOB4 EHBP1 EFEMP1 STEAP1 STK10 IFI6 YWHAZ RALB CENPF ITGA6 LXN PRDX2 HOXB2 SAMD9 HOXB6 KDELR3
YAP1 SLC12A2 DBN1 PLA2G2A NRP1 PLIN1 IGFBP6 MTUS1 PMAIP1 BNC2 EGR3 INHBB SCD ECM1 LAMA3 DDX17 GRB14 CALB1 ALDH1A3 AKR1B10 THSD7A CRYBG1 NID2 DPP4 GYPC
FMOD FN1 EMC7 CELSR1 CEACAM1 MMP12 TSPAN8 IKBKE CFI VEGFC PLXNA2 FOXO1 ALDH1A1 ROBO1 COLEC12 UBE3B ITGB3 SPRR1A APOLD1 PRKAR2B CCL20 GOLM1 FOXD1 P2RY14 CA2
XBP1 REG3A PHF11 GSDMB HIGD2A LRRN3 SLC16A1 GANAB CAV2 AK4 MYH10 CHST15 RBMS1 CDKN1A COX7A1 LEF1 EIF5A PBX3 ID3 ASNS TNC TIMM9 PCNA WFS1 DEPP1
SORBS1 RCBTB2 LGALS4 NUSAP1 LAMA4 RANBP2 TRPV2 CD53 SPRR2B MDK DHDDS ADM TRIP12 HSPA6 KANK1 CENPE SOX11 HEY1 PLOD2 BACH2 GASK1B TMPRSS11E SERINC5 PFKP UFC1
OPHN1 MGP FABP4 HLA-DRA VSIG4 NRP2 TNFSF10 CNOT4 CD36 CDCA4 HOXB7 CLEC2B FXYD5 SPRR3 PTHLH EIF3H TM4SF1 BSG FRMD4B DNTT ADI1 DSC2 HNRNPAB COL1A2 EGR1
HMGB2 GPX2 NR4A2 PCK1 ITIH5 TRIM22 HLA-DPA1 FXYD3 GBP2 ACLY SLC4A4 LGALS3BP NMI SNCAIP IFI16 FGFBP1 MYO1B UBE2H PTBP3 ASAP1 ATP6V1H SVIL ANGPT2 AUH FHIT
SYNPO KLK7 GOLT1B PHLDA2 TCF4 SLC2A1 CA12 PARD3 LPXN PCLAF RARRES1 POSTN PLS1 GJA1 CYP17A1 HLA-DRB1 S100A10 SPRR1B IFI27 TMEM140 MEIS2 GIMAP4 TCTN2 LPAR6 AKAP12
PTPRN2 TRAF3IP2 HBP1 SERPINB2 CANX ITGA5 KLK10 MYOF STOM ZHX2 CLTB ADAM28 MME F12 COL15A1 IVNS1ABP ISG20 SCD5 EZR LAMC2 ELL2 SERPINB1 AHNAK TPX2 MX1
ADIPOQ ARPP19 PARP12 PALMD PI3 MXI1 AHNAK2 OGA RND3 NT5E MCL1 DEFB4A ZNF395 RREB1 IGFBP5 MKNK1 TAC1 SMTN LIF TYMS CD200 PRKCA
